benserazide-631
Homo sapiens, Harmonizome dataset CMAP Signatures of Differentially Expressed Genes for Small Molecules

Set type: small molecule perturbation
Association: gene-small molecule associations by differential expression of gene following small molecule perturbation
Measurement: gene expression by microarray

Increased expression (100):
ABCB9 ABTB2 ACACA ATAD5 ATP2C1 BCL7A C6orf47 CACNG4 CALM1 CAND1 CASZ1 CDC42BPA CHD1L CHRNA5 CLCC1 CRIPT DEDD DENND2B DGCR2 DLX2 DNAJC11 EID1 EIF5B EPB41L2 FBXO42
FCHSD2 FERMT1 FEZ2 FGFR1 FUZ GNAL H2BC10 HCFC1R1 HFE HIF1AN HSPBAP1 IGHM IL6ST INTS7 ITPRID2 KBTBD4 LPIN2 LRRN2 MAPKBP1 MFN1 MLST8 MNT MRPL57 MT1H MYL10
NCAPH2 NIPBL NR4A2 PADI1 PAK2 PDPK1 PHIP PPP1R12A PRKD2 PTGES QTRT1 RAB3IL1 RBPJ REST RGS14 RPE RPL10 RPL18 RPL37A SAT1 SCNN1A SFTPC SHOX2 SLC35D2 SLC66A2
SMUG1 SNRPA1 SOS2 SOX15 SPOP SPX SREBF1 STAM STAT1 STX12 TCF3 THTPA THY1 TMEM161A TNK1 TSC1 TSPAN6 TXN UBE2B UBE3A USP15 VASP WDTC1 ZMAT3 ZNF592

Decreased expression (98):
ABHD17B ADAM15 ANKS1A APEX2 ARRB2 ASB13 ASCC1 ATG4A AXIN1 B3GAT1 B3GNT1 BCAR3 BCKDHA BCORL1 BPHL BRD7 C1QTNF1 CASP6 CBL CHRNB2 CHST5 CLDN1 CLDN17 CPVL CREB3
CRMP1 CTCF DCTN4 DHRS11 DNAJB6 EGLN2 EIF2AK2 ERCC2 ERCC5 ERF ETV7 FBXO3 FBXO31 FSD1 FUBP3 GOLGA8B GPATCH3 GRK5 HNRNPH2 ICAM3 KIAA0319L KIR2DS1 KLC2 KLHL21 LCP1
LHB LHFPL6 MACIR MED17 MGMT MISP MSANTD2 MUS81 NCAPD2 OFD1 OR1F1 PISD PITPNM1 POU5F1B PPP1R26 PRMT3 PRR15L PTPRM RABGEF1 RPS6KA4 RTF2 S1PR4 SIRT6 SLC1A5 SLC35A1
SLC6A13 SLC6A15 SNRPF SPIN1 SRBD1 SSR3 STN1 SYNJ2BP TENT5A TEX2 THOP1 TMBIM1 TMEM223 TNRC6B TSPAN31 UNC50 WRAP73 ZBED1 ZNF143 ZNF185 ZNF189 ZNF74 ZNF816
